CPC008 MCF7 24H-ncgc00165199-01-10.0
Homo sapiens, Enrichr library LINCS L1000 Chem Pert

Set type: genes differentially expressed after treatment with a drug or compound
Resource: https://clue.io/

Up-regulated or higher (71):
ADAM23, ADAMTS7, ALDH3A2, ANGEL2, ARHGAP19, ARHGAP22, ATOSB, ATP5PF, BPIFA1, CALU, CAPRIN1, CCDC144A, CCND2, CD40, CDC14A, CFH, CSF2RA, CTNNA1, DCAF11, DDX31, DTX2, EDEM1, EDN2, EI24, EPB41L1,
ERGIC3, EXOG, FEZ2, FGA, FHL2, GHR, GM2A, GOLGA2, HBS1L, HTR3A, IDH3B, IDUA, IGFBP1, IMPG1, ITGA2, KCNJ12, KDM4A, KNOP1, LAMB3, LIG3, NOX4, NPDC1, NPTN, PLS1, PNP,
PPFIBP2, PPIA, PTPRF, RAD50, RASGRP2, RENBP, SHTN1, SIRT3, SRCAP, SYNGR3, TAF1A, TALDO1, TANC2, TAPBPL, VCAM1, WSB1, XK, ZC3H7B, ZWINT, ZXDB, ZXDC

Down-regulated or lower (127):
AASDHPPT, ABHD6, ACSL5, ADAM5, ADGRB1, AFM, AK2, ALDH6A1, AMD1, ANKHD1, ANKRD12, ANKRD2, ANXA5, APPBP2, ARAP2, ARHGAP35, ARHGEF18, ARHGEF40, ARRB2, ASB1, ASMT, ASTN1, ATG9A, ATP2A3, ATP6V1D,
ATP9A, ATRX, BAHD1, BAZ2A, BCKDHB, BRF2, CAPZB, CARMIL1, CASP3, CCDC33, CCDC40, CCL18, CCL5, CCZ1, CD209, CDC14B, CEP135, CES3, CGA, CHD3, CHRNG, CISD1, CROCC, CTSE, CYP1A1,
CYP2D6, DCP1A, DDOST, DDR1, DECR2, DENND3, DENR, DNAI2, DNAJA2, DRD1, DSP, EED, EEF1D, EHMT1, ELK4, ERAP1, ERBB3, FBXO11, FERMT2, FGFR2, FGFR3, FKBP1A, FMO2, FOLH1, FRMPD1,
FRMPD4, FZD7, GABRG2, GABRP, GABRR2, GATA3, GFI1B, GK, GPATCH3, GPR161, GPR22, GPX7, GUCY1A2, HADH, HADHB, HEMK1, HLA-DMA, IFNA2, IGFBP3, JMJD6, KHDC4, KIAA0319L, KIFBP, LAGE3, LSR,
MNAT1, MTCL1, MYL9, NALF2, PCLAF, PCM1, PIK3R3, POP4, RAB11B, RFX5, RPS6, SATB1, STAT5B, TCERG1, TFDP1, TMEM230, TOP2A, TPD52L2, TRAPPC6A, UBE3C, WIPF2, ZNF821, ZNF83, ZNF839, ZNF862,
ZNRF4, ZRSR2
